Organism: Homo sapiens
Source: Harmonizome dataset NIBR DRUG-seq U2OS MoA Box Gene Expression Profiles
Set type: drug perturbation
Association: gene-drug perturbation associations by differential expression of gene following drug perturbation
Measurement: gene expression by RNA-seq

Increased expression (16):
- RNF181 (ring finger protein 181)
- PPDPF (pancreatic progenitor cell differentiation and proliferation factor)
- RPS16 (ribosomal protein S16)
- POLA2 (DNA polymerase alpha 2, accessory subunit)
- MYL12B (myosin light chain 12B)
- MYL2 (myosin light chain 2)
- NDUFAF3 (NADH:ubiquinone oxidoreductase complex assembly factor 3)
- MYL6 (myosin light chain 6)
- SNRPA (small nuclear ribonucleoprotein polypeptide A)
- IFI27L2 (interferon alpha inducible protein 27 like 2)
- RSL1D1 (ribosomal L1 domain containing 1)
- SCG2 (secretogranin II)
- CDC20 (cell division cycle 20)
- NT5DC2 (5'-nucleotidase domain containing 2)
- MYL12A (myosin light chain 12A)
- KRT18 (keratin 18)

Decreased expression (58):
- B2M (beta-2-microglobulin)
- ARL8A (ARF like GTPase 8A)
- PTDSS1 (phosphatidylserine synthase 1)
- NOL6 (nucleolar protein 6)
- TTL (tubulin tyrosine ligase)
- DYRK4 (dual specificity tyrosine phosphorylation regulated kinase 4)
- MAP4K2 (mitogen-activated protein kinase kinase kinase kinase 2)
- NISCH (nischarin)
- PCID2 (PCI domain containing 2)
- GATC (glutamyl-tRNA amidotransferase subunit C)
- TMEM167B (transmembrane protein 167B)
- DAGLB (diacylglycerol lipase beta)
- TNFRSF12A (TNF receptor superfamily member 12A)
- SETD2 (SET domain containing 2, histone lysine methyltransferase)
- BZW2 (basic leucine zipper and W2 domains 2)
- PDK2 (pyruvate dehydrogenase kinase 2)
- SGSM3 (small G protein signaling modulator 3)
- DAPK3 (death associated protein kinase 3)
- TRNP1 (TMF1 regulated nuclear protein 1)
- MCFD2 (multiple coagulation factor deficiency 2, ER cargo receptor complex subunit)
- UPF3A (UPF3A regulator of nonsense mediated mRNA decay)
- SERTAD3 (SERTA domain containing 3)
- FXYD6-FXYD2 (FXYD6-FXYD2 readthrough)
- PPIL1 (peptidylprolyl isomerase like 1)
- SLC25A38 (solute carrier family 25 member 38)
- AMIGO2 (adhesion molecule with Ig like domain 2)
- DUSP14 (dual specificity phosphatase 14)
- OIP5 (Opa interacting protein 5)
- RPUSD2 (RNA pseudouridine synthase domain containing 2)
- TGIF1 (TGFB induced factor homeobox 1)
- UBE2D3 (ubiquitin conjugating enzyme E2 D3)
- PPCDC (phosphopantothenoylcysteine decarboxylase)
- SNAPC4 (small nuclear RNA activating complex polypeptide 4)
- SRP19 (signal recognition particle 19)
- OSMR (oncostatin M receptor)
- RPAP1 (RNA polymerase II associated protein 1)
- CAMK2G (calcium/calmodulin dependent protein kinase II gamma)
- GLRX (glutaredoxin)
- SMURF1 (SMAD specific E3 ubiquitin protein ligase 1)
- SPAG5 (sperm associated antigen 5)
- TPI1 (triosephosphate isomerase 1)
- DHRS7 (dehydrogenase/reductase 7)
- ERCC3 (ERCC excision repair 3, TFIIH core complex helicase subunit)
- FBXO7 (F-box protein 7)
- KIAA0319L (KIAA0319 like)
- ARL6IP1 (ARL6 interacting reticulophagy regulator 1)
- SLC35D2 (solute carrier family 35 member D2)
- NUPR1 (nuclear protein 1, transcriptional regulator)
- CAMK2N2 (calcium/calmodulin dependent protein kinase II inhibitor 2)
- SACK1H (scaffolding CK1 anchoring protein H)
- SDHB (succinate dehydrogenase complex iron sulfur subunit B)
- RHNO1 (RAD9-HUS1-RAD1 interacting nuclear orphan 1)
- CKS1B (CDC28 protein kinase regulatory subunit 1B)
- TMEM14B (transmembrane protein 14B)
- ZNF706 (zinc finger protein 706)
- DUSP12 (dual specificity phosphatase 12)
- AKT3 (AKT serine/threonine kinase 3)
- STRN4 (striatin 4)

Set: CA-73-BW50_0.01uM
Dose=0.01uM, TG101209, Jak2 Inhibitors;Apoptosis Inducers targeting JAK2 (Novartis, 16722832)
Link: https://pubchem.ncbi.nlm.nih.gov/compound/16722832
